# Cell-essential genes in KYSE-140

Organism: Homo sapiens
Source: BioGRID ORCS
Library: Human CRISPR Library v.1.1 (CRISPRn, knockout, Cas9)
Format: Pool, negative selection
Genes scored: 17995
Analysis: BAGEL
Hit criterion: Score.1 (Bayes Factor) > 0.0
Study: Behan FM (2019), PMID 30971826

Genes with a Scaled Bayesian Factor (BF) greater than 0 were identified as fitness genes (hits) for this cell line in this CRISPR screen. The modified BAGEL analysis computed gene-level BFs by the sgRNAs by averaging them instead of summing them. A 5% FDR threshold was used.

Hits (1515):
NPIPA5, ERVW-1, DHFR, WDR1, ALG1L1P, DDX54, RPL38, MYC, RFC5, EIF6, SEH1L, SMG6, RPL26, TUBGCP4, LAS1L, TIMM13, TRMT112, CHMP6, CCT8, RACGAP1, PSMB6, SF3B4, NOP16, MED31, EIF3CL,
WDR75, NAA50, DDB1, NIFK, ERCC3, H3C13, TONSL, VCP, POP1, RPA2, EIF3A, GPN2, EIF4A3, POLR2D, ANKLE2, TTC27, CLP1, RPP21, MCM7, DNM2, TINF2, RPL19, MARS1, RRS1, ATP6V1A,
EIF3F, SF3A3, RBBP4, LTO1, STX4, WDR43, HMGCS1, SPC24, RPS18, TSG101, NUBP1, SNRNP27, MTREX, H2BC3, PRPF4, SNW1, GRB2, ATP5F1A, EIF3B, CDC16, AQR, UTP6, ACTR10, TRAPPC1, GEMIN8,
H2AC14, IGBP1, RACK1, HNRNPK, PAK1IP1, MDN1, UFD1, RPL6, CARS1, TRAPPC8, RPS13, RAE1, CDC20, CCNK, RTF2, RRP9, NOP58, MFAP1, ISCU, DARS1, ANAPC10, TRAPPC3, SRSF1, TSLIG1, PRPF31,
PRPF19, PMF1, SNRPB, EEF2, VARS1, SRBD1, POLR1F, SF3B2, MED11, PSMB3, PCNA, DDX56, GABPA, RPL36, POP5, EXOSC9, POLR1B, ALYREF, SLU7, SRSF7, TRIAP1, ESPL1, POLR3F, ANAPC1, SNUPN,
GINS1, RBMX, YBX1, YARS1, XAB2, WEE1, WDR33, UBL5, UBA52, U2AF1, TOP2A, THOC2, TBC1D3F, SRP54, SRP19, SNRPG, SNRPF, SNRPE, SNRPD3, SNRPD1, SNRPA1, SMU1, PRELID3B, SF3B5, SF3B3,
SF3B6, SF1, SARS1, RUVBL2, RRM1, RPSA, RPS8, RPS7, RPS4X, RPS3, RPS29, RPS28, RPS23, RPS21, RPS20, RPS19, RPS16, RPS15A, RPS15, RPS14, RPS12, RPL8, RPL7A, RPL7, RPL5,
RPL37A, RPL34, RPL32, RPL31, RPL30, RPL27A, RPL24, RPL23, RPL21, RPL18A, RPL17, RPL15, RPL13, RPL11, RPA3, RPA1, RGPD6, RCC1, RANGAP1, RAN, RAD51, PUF60, PSMC3, PSMA6, PSMA3,
PSMA2, PRPF38A, PRELID1, PPWD1, POLR3B, POLR2K, POLR2C, POLR2B, POLR2A, POLD1, PLK1, PHF5A, PHB2, PHB1, PAFAH1B1, NUTF2, SNU13, NEDD8, NCBP1, NARS1, CIAO3, MED6, MAK16, MAD2L1, LSM3,
LRR1, LCE1E, KIF23, KIF11, IARS1, HSPE1, HSPD1, HSPA9, HSPA8, H2BC15, H2BC7, GTPBP4, GSPT1, FAU, FAM86B1, ERH, EIF4E, EIF2B2, EIF1AX, EFTUD2, EEF1A1, DTYMK, DTL, DHDDS, CSE1L,
CPSF3, COPB1, CKAP5, CDK1, CDC27, CCT3, BIRC5, BANF1, AURKB, ATP6V0D1, ATP6V0C, ABCE1, NUP88, RRN3, RPF2, ORC6, NCBP2, PRAMEF6, NSA2, LSM5, GTF2A2, RPLP2, ACTR1A, SEC61A1, YRDC,
CRNKL1, INTS11, CCNA2, UTP4, COPS5, HINFP, ACO2, RBX1, POLR3H, FARSB, SRSF2, POLR3A, RPLP0, BUB3, LSM2, RPS11, GEMIN6, QARS1, POLR2F, NSF, RPS27A, GUK1, CCT6A, XRCC6, SEC13,
SACM1L, SNAP23, VPS28, CTDP1, FBXO5, CDC23, SRSF3, ABCB7, PPP1R15B, UBE2I, TSR2, GPKOW, PMPCB, ACTL6A, RBM14, POLR2G, CHMP2A, NAT10, DDX47, PRC1, MPHOSPH10, PRIM1, RPL3, RPL23A, PGAM4,
INCENP, NUP50, MAT2A, DHX37, SYMPK, MED4, ALDOA, AP2M1, SPC25, POLE, TANGO6, KCMF1, DYNC1I2, NUF2, PSMD2, INTS9, SSU72, DKC1, NAA15, CHAF1B, UTP20, LYRM4, PSMB4, HEATR1, DBR1,
ATP6V1H, VPS25, RPL12, RPS5, RSL24D1, RHEB, CDC5L, TCP1, BIRC6, EIF2B4, CDK9, SNRNP200, HJURP, GMPS, TUBG1, ZPR1, KPNB1, COPB2, HYPK, DDOST, COPS2, VIRMA, DHX15, PSMD3, SF3B1,
ALG2, LUC7L3, CSTF3, ATP6V1B2, SAE1, PSMC6, CWC22, RPL10A, RPAP1, TP53RK, PSMD11, RPP14, MCM3AP, NSL1, ACTR2, PSMA7, NAPA, WDR77, PCID2, SUPT5H, KARS1, SUPT6H, RSL1D1, SKP1, RPL22,
GTF2B, PSMB1, CHEK1, DYNLRB1, AAMP, DIMT1, PPIL2, ISG20L2, LSM7, CHCHD4, GNL3, TAF6, GEMIN4, SCD, SPCS3, SNRNP25, BRF2, UBA6, GTF2E1, TPR, COPS6, CENPM, PSMA5, PLGLB2, BCL2L2-PABPN1,
SRPRA, TMA7, PSMC2, ARPC4, EIF3D, CTR9, EIF2B5, TIMM17A, UXT, GTF2E2, NUP93, MRPL47, KIN, UPF1, ATP5F1D, SART3, NOL9, U2AF2, NPLOC4, USP39, SDE2, SCAP, CENPC, SMC1A, DDX20,
NUS1, RCL1, CPSF6, RRM2, CDT1, EXOSC6, CNOT3, PSMD13, ECD, CDK7, TPX2, ARIH1, LONP1, LCE2A, MED20, ATR, EIF2B3, ALG1, CPSF2, PTPN23, SNRPD2, DDX18, OGT, THOC5, PSMB5,
CRLS1, CSNK1A1, DDX21, EIF5A, ATP5PB, MCM5, AARS1, HCFC1, RPLP1, RPP38, NRDE2, AFG3L2, RPL35, NIP7, ATP6V1E1, SYVN1, POLR2E, VPS37A, MED14, PDCD11, NPAT, EXOSC2, PPP1R8, ANAPC4, SUPT16H,
CENPK, PRPF8, UBTF, EXOSC7, LETM1, PSMA1, ELAC2, RIOK1, COX17, SDAD1, IPO11, NOP14, RARS1, ATP5MG, PPAN, GRPEL1, CRCP, USPL1, RAD1, GINS2, NUP155, TUBGCP6, CIAO2B, TOP3A, RBBP6,
FXR1, GGPS1, MCM2, MED28, VDAC1, MTOR, POLD2, COPG1, MED22, RAD17, TRAPPC11, PSMB7, PPP1R12A, DUT, ZWINT, WDR82, DDX49, DHX8, DNAJA3, GPN1, CDC7, EXOSC3, GEMIN5, GGTLC2, INTS8,
MRPL49, KAT8, USP5, DAD1, NDUFB9, POLR2H, PTPN11, PCBP2, GEMIN7, NUP133, TUBB, AP2S1, BRIX1, SNAPC3, NCAPG, EIF4A1, PREB, CENPE, PRMT1, IMP4, SAP30BP, PDPK1, RPL7L1, COPZ1, CUL3,
PSMB2, UPF2, PFDN6, DCTN3, ABT1, MIX23, ZCCHC9, POLE2, GAK, TOP1, NOP56, BUD23, LSM4, FCF1, PWP2, CCT7, RPL36A, ERBB3, BIRC2, TIMM10, POLR3K, TOMM22, SLC35B1, RNF113A, PNPT1,
WARS1, BYSL, ARCN1, SMG5, POLA2, THOC3, NRF1, THOC1, XRCC5, MRPL34, TUT1, CTCF, UTP18, EPRS1, CENPW, PLRG1, RAD51C, ANAPC2, ARFRP1, TNPO3, SSRP1, TTC1, SNRNP70, HNRNPL, INTS4,
RIOK2, TTK, TOPBP1, LARS1, CHERP, PSMD12, TBCD, POMP, MRPS14, SMC4, RABGGTB, DSN1, GPS1, CPSF1, ETF1, LTV1, DCTN6, NEDD1, RRP1, EXOC3, TICRR, FCGR1BP, EXOSC4, TXNL4A, WDR36,
WDR18, RPL27, CEBPZ, YJU2, PRPF40A, PSMD14, 729574, EIF2S3, STN1, PHAX, EIF3J, EIF3I, PCBP1, RPL14, SUPV3L1, SPPL3, POLA1, NUDT21, KNL1, COPA, RPS24, SPOUT1, SYS1, TFRC, INTS2,
PPP2R1A, NOL10, CDC123, IMP3, CDC73, ARL2, HAUS1, DONSON, RPL18, CDAN1, TIMELESS, CCT2, RUVBL1, RPS9, PPP1CB, FARSA, DDX10, ATP1A1, KRTAP4-11, ADAR, GTF3A, DAP3, SMG1, MOB4, POLR1C,
MAX, CMPK1, SF3A2, AKIRIN2, RPN2, MYBL2, DNAJA1, TYMS, XRN2, COPS8, UTP25, CHAF1A, EIF1AD, EIF3C, ALG11, CENPA, AK6, TTI1, SNAPC4, YKT6, BUB1B, RPTOR, H3C14, NOL6, RFC2,
ERCC2, MARS2, MRPL10, NUP160, PKMYT1, UBAP1, MCM6, CCNH, OPA1, UQCRQ, HMGA1, MEPCE, POLR1H, DDX27, EXOSC8, NOC2L, CDC45, CENPN, CDC42, GNL3L, PFDN2, SS18L2, LSG1, POLR1E, LIN52,
WDR7, SCFD1, DNAJC11, ATP6V1G1, GOSR2, BRF1, BAK1, TRAPPC2, SAMM50, RMP64, MT1E, SPDL1, PMF1-BGLAP, POLR2I, RFC4, SOD2, RPL4, PSMD1, PNO1, RBMXL1, WDR3, TARS1, MZT1, TRIM37, OSGEP,
NKAP, TFIP11, RPL13A, ISY1, POLR2L, H2BC9, SKIC8, YTHDC1, BUD31, BUB1, DHX16, RBM17, PPP2CA, HARS1, DNAJC17, WDR70, MRPL55, NAA38, PDCD7, CAPZB, USP37, HAUS3, CLNS1A, GINS4, PCM1,
SF3A1, FSAF1, ATP6AP2, POP7, KRR1, RFC3, CEP44, ATP2A2, DMAP1, DDX5, TBC1D31, PES1, GART, EIF1, POLR3C, IPO13, GTF2H2C, DDX41, RINT1, CDK11A, SON, GET3, UTP11, ZNHIT2, NDUFB3,
MRPL41, PMPCA, SRP68, TMA16, PSMG4, PRAMEF5, NVL, SEC61G, TAF1B, NUP62, H2BC4, AIFM1, GNL2, PYROXD1, BCCIP, ORC1, PAM16, NUCLEOLIN, GBF1, SLC7A6OS, URI1, RBBP8, GARS1, ATP5F1C, MMS22L,
EWSR1, TAF10, ATP6AP1, SRFBP1, TELO2, ELL, METAP1, MED27, LCE1F, CYFIP1, MED17, GOLGA6A, TUBGCP3, TGS1, H2AC17, NOL7, DHFR2, AFG2B, NMD3, TIMM9, YARS2, YPEL5, MRPS12, AATF, UTP14A,
SRRT, ATRIP, NDUFS2, NCAPH, RHOQ, HNRNPM, ELOC, RMP24, GTF2A1, CEP192, UTP15, AHCTF1, YAE1, POTEJ, BORA, TM9SF2, NOM1, MRPS21, MCM3, SNAPC1, RBM25, PSMC4, GPN3, ATP5PO, CFAP298,
TBL3, POLRMT, BCAS2, ZNF407, KIF20A, TRPM7, RNMT, THAP5, PPA1, EIF3M, RGPD2, IFNA21, PPIAL4G, MAGOH, RNGTT, USP17L5, HUS1, UBB, TRAPPC13, TUBGCP2, RPL28, PLK4, NUP205, SYF2, ATP5PF,
MASTL, FIP1L1, DCTN5, TRRAP, TUBA1C, ATXN10, TSR1, TRNT1, PPIE, MRPS10, INTS3, RBBP5, INO80, CDC37, ATP6V1F, ZNF705D, TERF1, FAM32A, PSMA4, DYNC1H1, MTPAP, GTF2H4, NLE1, RPS6, RNF103-CHMP3,
KRTAP5-6, H2AC16, RPAP2, LCE2B, PABPC1, UBA2, SAP18, PPIL4, NHP2, MAP3K7, TTF2, MED30, TUFM, ATP6V1D, EGFR, NDUFB6, TMEM242, BET1, CCDC59, CENPL, HSD17B10, COPS4, CHCHD1, MRPL43, POP4,
RRP15, CLSPN, ZNG1C, KRTAP5-1, MCM4, RAC1, UBE2L3, SOD1, PRPF3, NUP214, SNRNP35, INTS7, TAF1, IDH3A, NDUFAF8, DNAJC8, YJU2B, LIN9, DDX52, TPRKB, MRPS34, ATP5F1B, DPH3, USP8, PSMC1,
POLR3E, TRAPPC5, WDR12, TUBA1B, AURKA, NFYC, GTF2F1, RPS2, KIF18A, DIS3, BMS1, MRPL53, MRPL39, CDK2, COPE, EEF1B2, URB2, THAP1, ELP3, TOMM40, RAMAC, GTF3C1, BUD13, PARL, MRPL57,
TMEM183A, LSM6, RRP7A, HMGCR, RPF1, ZNF830, H2AC15, NUP54, NUP107, ATP5PD, IMPDH2, TRIM49, KRTAP5-8, PDRG1, MRPS33, TMED10, MRPL37, BCLAF1, CCNB1, NOP10, SARS2, MRPL45, NUP98, MRPL24, ORC4,
ATP6V0B, RPAP3, SGO1, PWP1, PISD, ESF1, PRPF6, FTSJ3, EIF2S1, MRPL38, STX18, HNRNPC, SART1, UBA1, KIF4A, WBP11, HUWE1, DERL1, POLR1A, NDUFA13, ENY2, PGGT1B, NCAPD2, SLC35A2, MRPL36,
RPP30, EIF4G2, ELOB, SPCS2, MT1B, TRMT5, LRPPRC, WDR5, XPO1, VPS29, CFL1, SRCAP, NOTCH2NLA, VPS53, SFPQ, NAA10, RTCB, BOP1, RPL35A, RTF1, GET1, RPS19BP1, OIP5, NUDC, PSMG3,
NAPG, RBM19, AFG2A, RABL2A, KRT86, CCT5, SBNO1, NOB1, MPHOSPH8, SENP6, SIN3A, HGS, CCDC77, DPPA3, RPP40, COQ4, VCX2, MRPS18A, MTIF2, HAUS6, URB1, TXN, ELP4, CENPI, PRPF18,
VARS2, NOPCHAP1, CCT4, SRSF11, NUP58, KIAA1143, CIAPIN1, EBNA1BP2, DGCR8, NUP43, CSNK2B, PSMD6, EIF5AL1, MLST8, CACTIN, DAP, NFYB, CCDC86, HTATSF1, EIF2S2, NPM1, ISCA1, ING3, COA5, NXF2,
RRP36, PYURF, PRPF38B, MRPL17, PRR13, PPP1R2, COX6B1, ZNF492, BNIP3, TCOF1, CRCT1, PDSS1, NGDN, CD46, ACTB, COQ2, GRAP, CSTF1, CLTC, DEFB103B, NDUFAB1, ICE1, DHX36, SLC9B1, NOL8,
MED21, COX7B, ZNF207, RABGGTA, CDC6, RNPC3, STXBP3, DBF4, MIS12, SFSWAP, ZNF335, DNTTIP2, HSPA13, ATP5MC1, KRTAP5-10, COG3, SBDS, KRTAP4-2, METTL14, NRDC, KRTAP5-5, ILF3, RNPS1, CDCA8, KRTAP5-3,
NDUFS8, SDHC, ZCCHC10, NDUFA6, MRPL23, NOL12, QRSL1, NACA, TRIP13, VEZF1, UBE2V1, IGLON5, EIF4G1, LCE1A, GINS3, SLC25A5, YEATS4, WDHD1, ZC3H8, SLC39A7, H2BC11, DNAJC9, EIF5, NDC80, PGD,
ALG14, TRAF2, MTBP, CINP, RFC1, IFITM3, SLC7A1, MCRS1, H3-4, PPP1R11, HAUS7, AP1S2, ORC5, ZNG1A, ABCF1, EXOSC5, NDUFA11, VPS54, METTL15, RBMX2, BCS1L, ZNF285, TXNL4B, DDX23, SMARCA5,
VTI1B, PCF11, TAF7, ARMC10, SLBP, PARS2, COX6C, SRP14, ANAPC11, COX6A1, TTI2, TEX10, DDX55, DSCR4, CDCA5, MRPL28, RNF20, UQCR10, RAD9A, MRPS22, RALBP1, ZBTB17, ARPC2, NUBP2, CIAO1,
VPS35, KRTAP9-4, ZNF593, PABPN1, TAF12, GTF2H2, UBE2D3, POLD3, ELP2, H2AJ, PXDNL, UQCRFS1, ZBTB11, NDUFA8, RPS10, TFAM, KRTAP4-8, MCPH1, SMNDC1, LENG8, NDUFB2, WDR83, TAF1C, NDUFA10, PPP1R7,
PRDM10, SLC25A38, SPRTN, UBA3, UQCRH, SRSF10, ACTR3, RICTOR, MAGED4, KIAA2013, SLC31A1, POLR1D, UQCRC2, VPS18, GGTLC1, SVBP, TARDBP, GTF2F2, CRKL, NDUFS5, MRPS5, TIPIN, ACLY, MYBBP1A, IFNL2,
PELO, MBTPS1, RAB14, ADSL, CHMP3, PNISR, POM121C, NDUFA3, LCE2C, PA2G4, ANAPC5, MTAP, EXTL3, LARS2, TMEM92, BACC1, EIF2B1, DR1, ESS2, NT5DC1, PPP4R2, H2AZ1, COX5A, SPDYE1, LCE2D,
IFNA4, MRPL48, ATP6V1C1, MSTO1, MRPS28, MRPL18, TCP11X2, ESCO2, EIF3E, HMGB3, FAM120A2P, VPS13D, SHQ1, SEC16A, SSB, TRIM49D1, CELSR2, GTF2H3, PELP1, CWF19L2, PDCD5, RBM39, ANKRD18A, H2BC21, KRTAP21-1,
FXN, CAB39, MRPS2, FECH, HIGD2A, COX19, WDR24, MIMS1, MIS18BP1, FAR2, H2AC6, MCTS1, WTAP, MAD2L2, HDAC3, OTOP1, GRWD1, POTEI, RFT1, BTBD7, TTC4, TIMM22, NUDCD3, MED10, KRT8,
DDX24, DCTN2, DENR, RNF13, IARS2, EGR2, LIMS3, ALG13, SEM1, PRAC1, GTF3C2, BTF3, PRKRA, MED9, SRP9, EXOC1, SMC2, UBR4, SRRM1, EMC7, VHL, HSPA5, CHCHD3, ATAD5, WDR25,
CDK5RAP3, DDX46, SHLD2, RAB1B, FNTA, BNIP1, HNRNPF, VMA12, TXNRD1, POU5F1, SURF6, MRPS17, WBP1, ORC3, HCCS, PSG6, MED18, SNAPC5, ARGLU1, DDX11, CD3D, MRPL44, MRPS18C, NDUFB4, IMMT,
NOC3L, EIF3G, COG1, PLG, WNK1, UBE2J1, SNRPB2, TOMM20, NAE1, MRPL9, NDUFS1, ATG9A, FPGS, GTF3C3, DHPS, UBE2S, MRPS27, BANP, INO80B, MTG2, RNF168, RSPH9, YWHAZ, DNAJC19, VCY,
GATB, MED7, ELP1, KIF22, NDUFAF5, MMS19, ZFC3H1, DPY30, THOC7, UBE2NL, ZNF431, H2BC6, SIGLEC11, DUXA, RIPK3, EIF1AY, TEFM, POT1, PRP4K, NELFB, BTAF1, LSM10, DDX3X, EIF4B, ACIN1,
MRPS6, H3C15, CD86, SSBP1, KANSL3, SEL1L, EXOC5, SKP2, SRPRB, RALGAPA1, PIK3C3, DNAJC13, ZNF212, TBCA, CNOT7

Cells: KYSE-140 (Cancer Cell Line)
Setup: Timecourse, 14 Days
Phenotype: cell proliferation
